Gene list: CPC014 MCF7 24H-BRD-A52193669-10.0
Species: Homo sapiens
Database: Enrichr library LINCS L1000 Chem Pert
Set type: genes differentially expressed after treatment with a drug or compound
Resource: https://clue.io/

Up-regulated or higher (148):
- AASS (aminoadipate-semialdehyde synthase)
- ABCE1 (ATP binding cassette subfamily E member 1)
- ACTG1 (actin gamma 1)
- ADA (adenosine deaminase)
- ADCYAP1 (adenylate cyclase activating polypeptide 1)
- ADGRE5 (adhesion G protein-coupled receptor E5)
- ADH5 (alcohol dehydrogenase 5 (class III), chi polypeptide)
- AGER (advanced glycosylation end-product specific receptor)
- AKR1B1 (aldo-keto reductase family 1 member B)
- ALG12 (ALG12 alpha-1,6-mannosyltransferase)
- ANKRD10 (ankyrin repeat domain 10)
- APBA1 (amyloid beta precursor protein binding family A member 1)
- APEH (acylaminoacyl-peptide hydrolase)
- APOE (apolipoprotein E)
- APPBP2 (amyloid beta precursor protein binding protein 2)
- AQP1 (aquaporin 1 (Colton blood group))
- ARF6 (ARF GTPase 6)
- ARID1A (AT-rich interaction domain 1A)
- ARIH1 (ariadne RBR E3 ubiquitin protein ligase 1)
- ASMTL (acetylserotonin O-methyltransferase like)
- ASPH (aspartate beta-hydroxylase)
- AURKA (aurora kinase A)
- B3GALT4 (beta-1,3-galactosyltransferase 4)
- BAP1 (BRCA1 associated deubiquitinase 1)
- BATF (basic leucine zipper ATF-like transcription factor)
- BCL11A (BCL11 transcription factor A)
- BMP10 (bone morphogenetic protein 10)
- BSPRY (B-box and SPRY domain containing)
- BTN2A2 (butyrophilin subfamily 2 member A2)
- BTN3A3 (butyrophilin subfamily 3 member A3)
- C11orf71 (chromosome 11 open reading frame 71)
- C1orf35 (chromosome 1 open reading frame 35)
- C1QA (complement C1q A chain)
- C5 (complement C5)
- CALU (calumenin)
- CAPN10 (calpain 10)
- CCDC59 (coiled-coil domain containing 59)
- CCL17 (C-C motif chemokine ligand 17)
- CCL25 (C-C motif chemokine ligand 25)
- CD44 (CD44 molecule (IN blood group))
- CDC40 (cell division cycle 40)
- CDK17 (cyclin dependent kinase 17)
- CDKN2A (cyclin dependent kinase inhibitor 2A)
- CEP104 (centrosomal protein 104)
- CEP68 (centrosomal protein 68)
- CEP76 (centrosomal protein 76)
- CHD8 (chromodomain helicase DNA binding protein 8)
- CLN8 (CLN8 transmembrane ER and ERGIC protein)
- CLU (clusterin)
- CNOT6 (CCR4-NOT transcription complex subunit 6)
- CNPPD1 (cyclin Pas1/PHO80 domain containing 1)
- COIL (coilin)
- CTBP2 (C-terminal binding protein 2)
- CUL4B (cullin 4B)
- DBI (diazepam binding inhibitor, acyl-CoA binding protein)
- DDX4 (DEAD-box helicase 4)
- DHRS9 (dehydrogenase/reductase 9)
- DICER1 (dicer 1, ribonuclease III)
- DSG2 (desmoglein 2)
- DSN1 (DSN1 component of MIS12 kinetochore complex)
- EDA (ectodysplasin A)
- ELAC2 (elaC ribonuclease Z 2)
- ENSA (endosulfine alpha)
- EPS8L1 (EPS8 signaling adaptor L1)
- ERBIN (erbb2 interacting protein)
- ESR1 (estrogen receptor 1)
- EXOG (exo/endonuclease G)
- FAIM (Fas apoptotic inhibitory molecule)
- FAM149B1 (family with sequence similarity 149 member B1)
- FOXC2 (forkhead box C2)
- GOLGB1 (golgin B1)
- GRN (granulin precursor)
- GTPBP1 (GTP binding protein 1)
- GULP1 (GULP PTB domain containing engulfment adaptor 1)
- GYG2 (glycogenin 2)
- HBB (hemoglobin subunit beta)
- HEMK1 (HemK methyltransferase 1, mitochondrial release factors N(5)-glutamine)
- HERC6 (HECT and RLD domain containing E3 ubiquitin protein ligase family member 6)
- HNF4G (hepatocyte nuclear factor 4 gamma)
- HNRNPA3 (heterogeneous nuclear ribonucleoprotein A3)
- HNRNPAB (heterogeneous nuclear ribonucleoprotein A/B)
- HRC (histidine rich calcium binding protein)
- HSP90B1 (heat shock protein 90 beta family member 1)
- HSPH1 (heat shock protein family H (Hsp110) member 1)
- HTR5A (5-hydroxytryptamine receptor 5A)
- HUNK (hormonally up-regulated Neu-associated kinase)
- IBTK (inhibitor of Bruton tyrosine kinase)
- IDH3B (isocitrate dehydrogenase (NAD(+)) 3 non-catalytic subunit beta)
- IFT22 (intraflagellar transport 22)
- IGHM (immunoglobulin heavy constant mu)
- ITIH4 (inter-alpha-trypsin inhibitor heavy chain 4)
- JPT2 (Jupiter microtubule associated homolog 2)
- JUN (Jun proto-oncogene, AP-1 transcription factor subunit)
- KLHL21 (kelch like family member 21)
- KNL1 (kinetochore scaffold 1)
- L1CAM (L1 cell adhesion molecule)
- LAMB4 (laminin subunit beta 4)
- LAP3 (leucine aminopeptidase 3)
- LST1 (leukocyte specific transcript 1)
- MELK (maternal embryonic leucine zipper kinase)
- MIA2 (MIA SH3 domain ER export factor 2)
- MPIG6B (megakaryocyte and platelet inhibitory receptor G6b)
- MSX1 (msh homeobox 1)
- NABP1 (nucleic acid binding protein 1)
- NOP14-AS1 (NOP14 antisense RNA 1)
- NOX4 (NADPH oxidase 4)
- NREP (neuronal regeneration related protein)
- OPRM1 (opioid receptor mu 1)
- PLCB3 (phospholipase C beta 3)
- PLSCR3 (phospholipid scramblase 3)
- POLR1HASP (POLR1H antisense, pseudogene)
- POU5F1P4 (POU class 5 homeobox 1 pseudogene 4)
- PPAN (peter pan homolog)
- PPIL2 (peptidylprolyl isomerase like 2)
- PRCP (prolylcarboxypeptidase)
- PREPL (prolyl endopeptidase like)
- PRKX (protein kinase cAMP-dependent X-linked catalytic subunit)
- PTK2B (protein tyrosine kinase 2 beta)
- PTPN21 (protein tyrosine phosphatase non-receptor type 21)
- PTPN22 (protein tyrosine phosphatase non-receptor type 22)
- PTPRF (protein tyrosine phosphatase receptor type F)
- PWP1 (PWP1 homolog, endonuclein)
- REG1CP (regenerating family member 1 gamma, pseudogene)
- RHO (rhodopsin)
- SCYL3 (SCY1 like pseudokinase 3)
- SH3BP5 (SH3 domain binding protein 5)
- SLC26A1 (solute carrier family 26 member 1)
- SLC27A3 (solute carrier family 27 member 3)
- SMARCD2 (SWI/SNF related BAF chromatin remodeling complex subunit D2)
- STUM (stum, mechanosensory transduction mediator homolog)
- SYK (spleen associated tyrosine kinase)
- TCF20 (transcription factor 20)
- TCP10L3 (t-complex 10 like 3 (pseudogene))
- TGFB2 (transforming growth factor beta 2)
- TMT1A (thiol methyltransferase 1A)
- UBQLN2 (ubiquilin 2)
- UTP14A (UTP14A small subunit processome component)
- VEGFB (vascular endothelial growth factor B)
- VWA7 (von Willebrand factor A domain containing 7)
- ZNF586 (zinc finger protein 586)
- ZNF839 (zinc finger protein 839)
- ZNF84 (zinc finger protein 84)
- ZNF93 (zinc finger protein 93)
- ZNHIT1 (zinc finger HIT-type containing 1)
- ZNRF4 (zinc and ring finger 4)
- ZP2 (zona pellucida glycoprotein 2)
- ZPBP (zona pellucida binding protein)
- ZRSR2 (zinc finger CCCH-type, RNA binding motif and serine/arginine rich 2)

Down-regulated or lower (84):
- ABHD2 (abhydrolase domain containing 2, acylglycerol lipase)
- ADRA1A (adrenoceptor alpha 1A)
- ADRB3 (adrenoceptor beta 3)
- ALDH3B1 (aldehyde dehydrogenase 3 family member B1)
- ALDOC (aldolase, fructose-bisphosphate C)
- ARAP2 (ArfGAP with RhoGAP domain, ankyrin repeat and PH domain 2)
- ARTN (artemin)
- ASMT (acetylserotonin O-methyltransferase)
- ATP2A3 (ATPase sarcoplasmic/endoplasmic reticulum Ca2+ transporting 3)
- B3GALT1 (beta-1,3-galactosyltransferase 1)
- B9D1 (B9 domain containing 1)
- BCAT1 (branched chain amino acid transaminase 1)
- BCKDHB (branched chain keto acid dehydrogenase E1 subunit beta)
- BMAL1 (basic helix-loop-helix ARNT like 1)
- CCHCR1 (coiled-coil alpha-helical rod protein 1)
- CD3G (CD3 gamma subunit of T-cell receptor complex)
- CD4 (CD4 molecule)
- CD7 (CD7 molecule)
- CD86 (CD86 molecule)
- CENPM (centromere protein M)
- CFAP410 (cilia and flagella associated protein 410)
- CHD3 (chromodomain helicase DNA binding protein 3)
- CMAS (cytidine monophosphate N-acetylneuraminic acid synthetase)
- COIL (coilin)
- COPB2 (coat protein complex I subunit beta 2)
- CTNND1 (catenin delta 1)
- DBP (D-box binding PAR bZIP transcription factor)
- DDX27 (DEAD-box helicase 27)
- DENR (density regulated re-initiation and release factor)
- DHX29 (DExH-box helicase 29)
- DHX9 (DExH-box helicase 9)
- DNAH17 (dynein axonemal heavy chain 17)
- DNAH3 (dynein axonemal heavy chain 3)
- DNAH6 (dynein axonemal heavy chain 6)
- DNAJB12 (DnaJ heat shock protein family (Hsp40) member B12)
- DSP (desmoplakin)
- DYNLL1 (dynein light chain LC8-type 1)
- DYRK1B (dual specificity tyrosine phosphorylation regulated kinase 1B)
- EFCAB14 (EF-hand calcium binding domain 14)
- ELAVL4 (ELAV like RNA binding protein 4)
- ELK4 (ETS transcription factor ELK4)
- EPB41L3 (erythrocyte membrane protein band 4.1 like 3)
- ERAP1 (endoplasmic reticulum aminopeptidase 1)
- FADS1 (fatty acid desaturase 1)
- FAM162A (family with sequence similarity 162 member A)
- FEZ2 (fasciculation and elongation protein zeta 2)
- FGF18 (fibroblast growth factor 18)
- FUBP1 (far upstream element binding protein 1)
- FXR1 (FMR1 autosomal homolog 1)
- G3BP2 (G3BP stress granule assembly factor 2)
- GFI1B (growth factor independent 1B transcriptional repressor)
- GNPAT (glyceronephosphate O-acyltransferase)
- GPD2 (glycerol-3-phosphate dehydrogenase 2)
- GPR161 (G protein-coupled receptor 161)
- GRB10 (growth factor receptor bound protein 10)
- GRB14 (growth factor receptor bound protein 14)
- HAND2 (heart and neural crest derivatives expressed 2)
- HESX1 (HESX homeobox 1)
- HNRNPL (heterogeneous nuclear ribonucleoprotein L)
- IFNA2 (interferon alpha 2)
- JADE2 (jade family PHD finger 2)
- LBR (lamin B receptor)
- LINC03124 (long independently transcribed non-coding RNA 3124)
- LIPA (lipase A, lysosomal acid type)
- MNAT1 (MNAT1 component of CDK activating kinase)
- NTRK2 (neurotrophic receptor tyrosine kinase 2)
- OXCT1 (3-oxoacid CoA-transferase 1)
- PGGHG (protein-glucosylgalactosylhydroxylysine glucosidase)
- PIN1 (peptidylprolyl cis/trans isomerase, NIMA-interacting 1)
- POP4 (POP4 ribonuclease P/MRP subunit)
- RAB31 (RAB31, member RAS oncogene family)
- RETREG2 (reticulophagy regulator family member 2)
- SGCB (sarcoglycan beta)
- SLC39A8 (solute carrier family 39 member 8)
- SLCO5A1 (solute carrier organic anion transporter family member 5A1)
- SNTB2 (syntrophin beta 2)
- SRSF6 (serine and arginine rich splicing factor 6)
- STAT5B (signal transducer and activator of transcription 5B)
- SYNE2 (spectrin repeat containing nuclear envelope protein 2)
- TEF (TEF transcription factor, PAR bZIP family member)
- TMCO1 (transmembrane and coiled-coil domains 1)
- TMEM268 (transmembrane protein 268)
- TOR1A (torsin family 1 member A)
- TXNDC9 (thioredoxin domain containing 9)
